Bisphenol A-50 mg/kg in Corn Oil-Rat-Liver-1d
Rattus norvegicus, Enrichr library DrugMatrix

Set type: genes differentially expressed in rat or human cells and tissues after a compound
Resource: https://ntp.niehs.nih.gov/drugmatrix/

Up-regulated or higher (298):
A2m, Aadac, Abhd14b, Acp3, Adh4, Adora3, Adra1b, Auh, Agt, Ak3, Akr1d1, Amacr, Ammecr1l, Ang, Ankrd46, Apoa1, Apoa2, Apoe, Arf5, Arg1, Aspg, Atp5mc1, Atp5mf, Atp5pb, Atp5po,
Atp6v1c1, Atp6v1f, Atraid, Baat, Babam2, Banf1, Bri3, Bsg, Bud31, C17h6orf62-ps1, C18h18orf32, C3, C4bpa, C4bpb, Ca5a, Calm2, Canx, Capn15, Cbr4, Cd302, Cd63, Cdip1, Cdo1, Ces1e, Cfi,
Ciao2a, Cisd1, Cldn3, Cnn3, Col18a1, Cope, Cops9, Cox14, Cox5a, Cpq, Cpt1a, Cuta, Cxcl1, Cyp2a2, Cyp2c11, Cyp2c22, Cyp2e1, Cyp3a18, Cyp3a23-3a1, Cyp8b1, Dapk1, Dcxr, Dmac1, Dnajc15, Dram2,
Dusp2, Dusp7, Eci3, Eef1b2, Egfr, Eif2s2, Eif3g, Eif3h, Eif4a1, Emc3, Erlin1, Esd, F5, Faap24, Fah, Fcgrt, Fetub, Fgb, Fh, Fmo3, Fmo5, Folr1, Foxa3, Ftcd, Gcgr,
Gch1, Gchfr, Gclm, Gdf15, Ghdc, Gjb1, Glod5, Gls2, Gnmt, Gnpnat1, Gpm6a, Grpel1, Gstm1, Gtf2h5, Gys2, Hacl1, Hadh, Hadhb, Hdip1, Herpud1, Hmga2, Hoga1, Hprt1, Hsbp1, Hsd17b2,
Hsd17b6, Hspa8, Hspe1, Ibsp, Ilk, Inmt, Isca2, Isoc2b, Itih4, Itpa, Jagn1, Katnbl1, Kdelr1, Khk, Klf9, Pnp, Klkb1, Kmt2b, LOC679725, Lrp1, Lrp11, Ltap1, Macrod1, Manf, Map2k5,
Mbl1, Mcrip2, Mgat3, Mgst1, Mpc1, Mpst, Mrpl15, Mrpl32, Mrpl41, Mrpl9, Mrps23, Mrps33, Msrb1, Mtarc1, Mtarc2, Mterf4, Naxd, Naxe, Ndufa3, Ndufb11, Ndufb8, Ndufs7, Nedd4, Nipsnap1, Nlgn2,
Nme1, Nme2, Nme3, Nr0b2, Nr1i2, Nudt7, Numb, Nupr1, Orm1, P4hb, Pabir1, Pccb, Pdcd6, Pdcd6ip, Pfdn1, Pfdn5, Pfkfb1, Pgrmc1, Pigr, Pklr, Pkp2, Pld2, Polr2i, Pop5, Popdc2,
Ppa1, Ppif, Ppp1ca, Ppp4r3a, Prdx2, Prdx4, Prph, Psmb7, Psme1, Pts, Pyroxd2, Rab11a, Rab5if, Rai14, Rbp1, Rcl1, Rdh16, Rdh5, Reep6, Retreg1, Retsat, RGD1309362, RGD1561181, Rnase4, Rnaset2,
Rnf128, Rnf139, Rnls, Rpl10, Rpl29, Rpl32, Rpl35a, Rpl39, Rps10, Rps17, Rps3a, Rpsa, Sar1b, Sars1, Scn4a, Sdf2l1, Sdhd, Sds, Sec11a, Selenof, Selenop, Selenow, Serpina10, Serpina3m, Serpina3n,
Slc22a18, Slc25a20, Slc25a33, Slc2a2, Slc37a4, Slc38a3, Smad5, Smim14, Snrpel1, Stap2, Stard10, Stmp1, SULT1C1, Tacr1, Tbca, Tceal9, Timm10, Timm17b, Tm4sf4, Tmbim6, Tmem150a, Tmem256, Tmem50a, Tmt1a, Tnfrsf9,
Tnfsf12, Tp53i13, Trak1, Tspan12, Tuba1b, Txn1, Ube2b, Ugp2, Ugt2b15, Unc5a, Uqcrc2, Uqcrh, Urah, Usp2, Uxt, Vkorc1, Vps25, Vps29, Vps36, Vtn, Yipf5, Yrdc, Zfyve21

Down-regulated or lower (302):
Pdia5, Vps51, Plk2, Ei24, Me1, Rps15, Gc, Slc25a25, Inpp5b, Zfp36l1, Alb, Clpx, Fads1, Tfrc, Pck1, Akap1, Mvd, Sypl1, Cpeb4, Cyp1a2, Prelid1, Lage3, Ankrd13c, Kcna2, Dpys,
Tsku, Rida, Alcam, Uqcc2, Pgam1, Acadvl, Tent2, Scarb1, Eif5, Mrfap1, Cox7b, Bola3, Tsc22d1, Gckr, Irf7, Alad, Pgk1, Man1a1, C9, Fth1, Ethe1, G0s2, Comt, Azgp1, Diaph1,
Use1, Samm50, Slc8a2, Spcs3, Rrp7a, Fasn, Nfe2l2, Rps11, Gdi2, St3gal6, Dpyd, Tln2, Amfr, Gamt, Btg2, Cdc42, Abcc6, Copz1, Ldha, Sephs2, Sod1, Rarres2, Pecr, Upb1, Anp32a,
Asic3, Bmal1, Coa5, Adi1, Mgat4b, Slc38a2, S100b, Ca3, RT1-Da, HSD3B, Sod2, Vdac3, Gk, Cpb2, Ddhd1, Rps8, Prps1, Pmvk, Stbd1, Psma4, Vdac2, Ccl6, H1f0, Id2, Helz2,
Nr1h4, Phb2, Shfl, Gjd2, Dnajc3, Itih3, Fabp7, Ube2z, Fam91a1, Agpat2, Cdkn1a, Clk4, Ceacam9, Rnf10, Timm23, Akr1a1, Rpl12, Psmc1, Srrm2, Rpl6, Ttc13, Srsf11, Avpr1a, Gpha2, Swi5,
Atp5mc3, Psme2, Znrf1, Prkd3, Acox2, Acy1, Spp2, Cyp2f4, Myo9a, G6pc1, RGD1565157, Kynu, Churc1, Rps6, Cyp51, Ccdc47, Pgap6, Hp, Pdia3, Glul, Cops2, Marchf6, Carhsp1, Grhpr, Prpsap2,
Ndufa5, Rmnd5a, Tfam, Psmc2, Fbxo9, LOC120101643, Akap4, Atp6ap2, Mgat1, Kctd6, Pkdcc, Slc17a5, Ip6k1, Dusp3, Sccpdh, Abhd2, Gnb1, Mif, Acly, Cavin3, Atp5f1c, Uso1, Gars1, Acsl4, Lamp1,
Emc10, Mat1a, Gbe1, Hspa5, Nrep, Ldhal1, Smpd1, Tmem97, LOC302085, Serpina3c, Tmed2, Cyp7a1, Hrg, Pah, Rps19, Pttg1ip, Rdh7, Gstt3, Arap1, Cog2, Tubb4b, Atosa, Psmb4, Abcb11, Hal,
Son, Sqor, Tst, Glyatl2, Sult1e1, Ttn, Acss2, Mrps16, Icam1, Sc5d, Cd8b, Psmd2, Sumo3, Cmtr1, Psma5, Ndufaf8, Acaa1b, Shmt2, Timm13, Zfx, Pmpca, Prodh1, Pdia4, Serpind1, Cd14,
Fam120a, Stac3, Apoo, Gucy1b2, Apcs, Hsd17b10, Oaf, Psma6, Cyp2c6, Cideb, Psmb3, Insig2, Gsta3, Ndufv2, Apoa5, Pnrc1, Serping1, Cdipt, Rita1, Hmgn1, Osgin1, Cdh1, Bckdhb, Parp16, Cd74,
Cdc50a, Gclc, Ubqln1, Adh1c, CES5, Dhtkd1, Apoc1, Gck, F10, Slco2b1, Ier2, Pon1, Insyn1, Mlycd, Wfdc2, Arpin, Kank1, Anpep, Pitpnb, Abcc2, Pemt, Camk1, Atp1b1, Abtb2, Arhgef19,
Msmo1, Tat, Srd5a1, Cycs, Cops4, Tcp1, Rps20, Psme4, Dgat2, Secisbp2l, Adipor2, Ugdh, Cxcl12, Etfb, Cth, Sigmar1, Rcbtb2, Mrpl17, Nek6, Abi1, Ppp1r3c, Echs1, Acadm, Hnrnpk, Lamp2,
Acadl, Serf2
